K562 INIPARIB 1ΜM 24H
Homo sapiens, Enrichr library Sciplex Drug Perturbation Signatures 2025

Set type: genes differentially expressed after treatment with a drug or compound
Resource: https://jaspar.elixir.no/

Up-regulated or higher (499):
AARS1, ABCC5, ABHD18, ABI1, ACTN1, ACTN4, ACTR2, ACYP2, ADD3, ADGRB3, ADGRV1, AFF4, AFG2A, AGAP1, AGAP3, AGO1, AHCYL2, AHI1, AIG1, AK4, AKIRIN2, AKR1A1, ANAPC16, ANK3, ANKRA2,
ANKRD11, ANKS1A, ANTXR2, ANXA7, APPBP2, ARB2A, ARHGAP11B, ARHGAP18, ARHGAP6, ARHGEF2, ARHGEF3, ARID1B, ARID4B, ARIH1, ARL15, ARTN, ASH1L, ASXL2, ATAD3B, ATF7IP2, ATG4B, ATG5, ATG7, ATP2B4, B3GALNT2,
BCAS3, BCL2L13, BICRAL, BID, BMP2K, BRD4, BRIP1, BTNL9, CALB1, CAMK2G, CAND1, CAPZA1, CAPZA2, CARM1, CBFA2T3, CC2D1A, CCNY, CCT4, CD2AP, CDC42BPA, CDCP1, CDK13, CDYL, CELF1, CENPN,
CEP135, CEP170, CEP295, CERK, CFDP1, CHD1, CHFR, CHPT1, CLCN7, CMC2, CNOT11, CNOT4, CNST, COG5, COMMD1, CORO1B, CPEB4, CPED1, CREB1, CREG1, CRKL, CRPPA, CTSD, CYTH3, DCAKD,
DENR, DGCR8, DLG1, DMWD, DNAJB6, DNHD1, DNM2, DOCK8, DOCK9, DST, DUSP16, DYM, E2F6, EEF2K, EIF3M, EIF4G3, ELAPOR2, ELAVL1, ELP4, EMSY, ENO1, ENOSF1, EP400, ERC2, EXOC4,
EXOC6, F2RL3, FAM135A, FAM219A, FAM53C, FARS2, FBXL20, FBXO11, FBXO22, FBXO28, FCHO2, FLOT1, FNBP4, FRMD8, FRRS1, FUS, FYCO1, GABPB1, GALNT5, GAPVD1, GFOD1, GLG1, GLUL, GMPR, GNB1,
GOLPH3L, GOLT1B, GPALPP1, GRAMD4, GRB10, GRB2, GRIN2D, GTF2B, GTF2F2, HBG1, HDAC3, HDAC4, HERC1, HERC4, HIP1, HM13, HMBOX1, HMGB2, HMGCS1, HNRNPLL, HNRNPM, HSPG2, HUWE1, HYCC2, IARS1,
ICE1, IDE, IGF2BP3, IMMP2L, INTS6L, IRF2BPL, ISG20L2, IST1, ITGB3BP, KCMF1, KCNQ5, KDM3B, KIAA0319L, KIAA1958, KIF13B, KIF2A, KLHDC10, KLHL18, KLHL23, KNL1, KPNA6, KPNB1, LAMP2, LAPTM4B, LARP1,
LCORL, LDAH, LDHA, LDLR, LIMD1, LIMS1, LLGL2, LMNA, LMNB1, LRBA, LSM14A, LYPLA1, MACC1, MAML2, MAP2K5, MAP4K3, MAPK1, MAPRE2, MARCHF3, MBNL1, MDM4, MED13L, MED15, MED27, METAP2,
MIA2, MICAL2, MIDEAS, MMAB, MOB1B, MORC2, MPHOSPH9, MRPS15, MRPS18B, MRPS33, MSL2, MSN, MTA3, MTG2, MTHFD1L, MTO1, MTPN, MYEOV, MYH10, MYO19, MYO1D, MYO3B, MYSM1, N4BP1, NACC1,
NACC2, NCALD, NCAPG2, NCOA5, NETO2, NF1, NFAT5, NFE2L1, NFYC, NIPBL, NKTR, NLK, NOC2L, NOL4L, NONO, NOP14, NOP58, NOSTRIN, NSUN6, NT5C3A, NUP133, NUP37, NUP85, NUP93, OCIAD1,
ODR4, OGA, OPA3, OSTC, PAFAH1B1, PARD3B, PAXBP1, PCMT1, PDIA3, PDIA5, PDIA6, PDS5A, PEX14, PFKFB4, PFN1, PGGT1B, PGPEP1, PHACTR2, PHACTR4, PHB1, PHGDH, PHYKPL, PI4KA, PIGL, PIK3C2A,
PIP4K2A, PLEKHA5, POLA1, POM121, POTEF, PPHLN1, PPM1B, PPP1R10, PPP1R26, PPP2CB, PPP5C, PPP6R2, PRELID2, PRKAA1, PRKAR2A, PRKCB, PRPSAP1, PRR16, PRRC2B, PRSS2, PSMD11, PSMD5, PSPC1, PTPRB, PUS7,
PWWP2A, QTMAN, R3HCC1L, R3HDM2, RAB11FIP3, RAB27A, RABGAP1L, RAD18, RAD23B, RAD51B, RAI14, RB1, RBM3, RBM39, RBMX, RHOBTB3, RHOQ, RIOK1, RIOK3, RNASE3, RNF121, RNF19A, RNF214, RNF24, RNGTT,
RPL13A, RPL19, RPL21, RPL32, RPL37, RPRD1A, RSRP1, RTCB, RTN4, RTTN, RUNX1, RUVBL1, SAMD4A, SAPCD2, SCAF8, SCAI, SCAMP3, SCLT1, SDCCAG8, SEC24B, SEC24C, SEC31A, SEM1, SERP1, SF3B3,
SHROOM1, SIL1, SIPA1L3, SIRAL2, SKA2, SLC1A4, SLC25A37, SLC30A8, SLC35F5, SLC39A11, SLC6A6, SMG5, SMYD3, SNRNP40, SNX9, SOD2, SORCS1, SPAG9, SPATS2, SPOP, SPRED1, SQSTM1, SREBF1, SREBF2, SRGAP2C,
SRGN, SRSF4, SS18L2, SSH2, ST3GAL2, ST6GAL1, ST8SIA6, STAT3, STAT5A, STAU1, STIM1, STXBP5, SUPT3H, SUZ12, TAB2, TAC4, TAF4B, TAOK3, TAPBP, TARS1, TBC1D14, TBC1D20, TBC1D5, TBCA, TCF7L2,
TEAD1, TFR2, THUMPD3, TIMM17A, TMED10, TMEM161A, TMEM168, TMEM230, TMEM267, TMEM33, TMEM41B, TMEM87A, TNFAIP8, TNIK, TNKS, TNPO2, TOP2B, TOX4, TP53RK, TRIP12, TTBK2, TTC1, TTC27, TUBGCP2, TXNDC12,
UBC, UBE2B, UBE2D2, UBE2D3, UBE2K, UBE3C, UBXN2A, UBXN7, UHMK1, UIMC1, UQCC1, USP39, USP47, USP6NL, VEPH1, VKORC1L1, VPS52, VPS53, VRK2, VTI1A, VWA8, WDFY3, WDR12, WDR37, WDR43,
WDR82, WNK4, WSB1, WWOX, XKR3, XPO4, XPO5, XRCC4, YWHAG, ZBTB20, ZDHHC14, ZFC3H1, ZFX, ZMIZ1, ZMYND8, ZNF121, ZNF207, ZNF280D, ZNF326, ZNF367, ZNF562, ZNF655, ZRANB2, ZZZ3

Down-regulated or lower (498):
ABCC4, ABCF1, ABHD2, ACACA, ACBD6, ACSL4, ACSM3, ADAM9, ADAMTS3, ADCY7, ADGRE2, ADIPOR2, AK1, AK2, AKAP11, AKAP9, ALDH1A2, ALG13, ANK1, ANKLE2, ANO10, AOPEP, APLP2, APRT, ARFGEF1,
ARHGAP15, ARID2, ASPH, ASPM, ATAD5, ATG10, ATG2B, ATP2A2, ATP2A3, ATP2B1, ATP2C1, ATP5MC2, ATRN, B4GALT5, BAZ1B, BCOR, BLTP1, BLZF1, BMAL2, BMPR1A, BPTF, BRAF, BRCC3, BRD2, BRWD1,
BSDC1, BSG, BTRC, CAPZB, CBX3, CCDC88C, CCNF, CCSAP, CD46, CDC14A, CDC27, CDC42EP4, CDCA8, CDK6, CENPC, CENPF, CEP350, CHD4, CHKA, CKAP5, CLASP2, CLIP1, CLTC, CMIP, COMT,
COPA, CR1L, CRBN, CSMD1, CTBP2, CUL2, CXXC5, DBT, DCHS2, DEAF1, DGCR2, DIAPH1, DIP2B, DLGAP3, DMTF1, DMXL1, DNAJB14, DNAJC5, DOK3, DPP7, DPY19L3, DROSHA, DSG2, DYNC1H1, DYNC2I1,
EEA1, EFCAB14, EGLN1, EIF3I, EIF5B, EIPR1, ELOVL6, ELP6, EMC8, EPC2, EPHB6, EPM2AIP1, EPRS1, EPS15, ESCO1, ESRRB, EVI5, EXOC2, EXT2, FAF1, FAM13A, FAM13B, FAM178B, FANCC, FASTKD1,
FBXL13, FBXL18, FBXW11, FGF13, FKBP5, FKBP8, FLNA, FLNC, FNIP2, FTL, FTO, GABRG3, GAK, GALNT2, GART, GCDH, GDA, GFPT1, GGNBP2, GMNN, GNGT1, GOLGA4, GOLIM4, GPCPD1, GSK3B,
GSPT1, GTF2F1, GYPE, HACD3, HBG2, HDAC8, HEATR5B, HECTD1, HIPK2, HIVEP1, HMGA1, HNRNPA2B1, HSF1, HSP90AA1, HSP90AB1, HSP90B1, HSPA5, HSPD1, IGF1R, IGF2BP1, IGF2BP2, IGF2R, IKZF1, IMMP1L, INO80,
IPO7, IQGAP1, ITCH, ITGB1, ITM2B, ITPRIP, JAK2, KANSL1, KAZN, KDM1A, KDM2B, KDM5B, KIF13A, KIF14, KIF15, KIF1B, KIF2C, KLHL24, KMT2A, KMT2C, KMT2E, L2HGDH, LARP1B, LARP4, LDLRAD3,
LMBR1, LNPK, LRIF1, LRPPRC, LRRFIP1, LUC7L, MACF1, MAN1A2, MAP2K2, MAP3K3, MAP4, MAP7, MAPK14, MARK3, MARK4, MCAM, MCM7, MED12, MED13, METAP1, MFHAS1, MGA, MIA3, MICU2, MKI67,
MKNK2, MPHOSPH10, MSH2, MTMR12, MUSK, MYB, MYCBP2, MYO9A, NAA15, NAA25, NBAS, NCK1, NCLN, NDE1, NEB, NEBL, NIBAN1, NLRP1, NMU, NOL9, NPRL3, NR6A1, NRDC, NSD1, NUCKS1,
NUMB, OLA1, OSBPL6, OSBPL8, OTUD7B, OXSR1, P2RX1, PACS1, PANK3, PARD3, PARN, PDCD11, PEAK1, PFKFB3, PHAX, PHF12, PHIP, PHTF2, PIF1, PIGN, PIK3C3, PITPNA, PITRM1, PITX1, PLCL1,
PLEC, PLOD1, PMEPA1, POM121C, POT1, POU2F1, PPARD, PPARGC1B, PPIB, PPIL2, PPP1CB, PPP1R12A, PPP1R9B, PPP2R2D, PRKAR1B, PRKCA, PRKCI, PRMT3, PRMT5, PRRC2C, PSMD1, PSMD14, PSMD3, PTGES3, PTH2R,
PTK2, PTMA, PTPN23, QRICH1, R3HDM1, RAB1A, RAB3GAP2, RAI1, RANBP1, RAPGEF2, RASSF3, RBBP7, RBM10, RBM12B, RBM26, RC3H1, RCL1, RCOR1, RFC2, RFX7, RHBDD2, RHEB, RICTOR, RMND5B, RO60,
RORA, RPL11, RPL12, RPL15, RPL18, RPL28, RPL29, RPL30, RPLP0, RPLP1, RPRD2, RPS12, RPS15, RPS18, RPS19, RPS2, RPS20, RPS23, RPS3, RPS6KB1, RPS7, RPS8, RRAS2, RRP1B, RTL10,
RTN3, SACK1A, SCAF4, SCD, SDHAF3, SEC13, SENP5, SEPTIN11, SEPTIN9, SERBP1, SERPINA2, SET, SETD2, SETD3, SETD5, SGMS1, SH3D19, SHPRH, SLC17A5, SLC19A1, SLC1A5, SLC20A1, SLC20A2, SLC25A21, SLC2A3,
SLC31A1, SLC37A3, SLC38A1, SLC3A2, SLC45A4, SLC6A8, SMAP2, SMARCA5, SMARCAL1, SMARCC1, SMC1A, SMCHD1, SND1, SNRNP70, SNX29, SON, SOS1, SPC25, SPPL3, SPTA1, SPTLC2, SRGAP2, SRPK1, SRPK2, SRRM1,
SRRM2, SRSF10, SS18L1, SSBP2, SSBP3, SSR1, STK24, STRN3, STT3B, SUCO, SUSD6, SYNGR2, SZRD1, TAF12, TAF15, TBC1D23, TBL1X, TCAIM, TET1, TET3, TFRC, TGOLN2, THADA, THOC2, TIMM23B,
TLN1, TMEM120B, TMEM135, TMEM165, TMEM181, TMPO, TNFRSF10A, TNPO1, TNPO3, TNRC18, TOP1, TOP2A, TPI1, TPST2, TRA2A, TRAF3, TRIM24, TRIM33, TRIM37, TRPC4AP, TSC22D2, TTC17, TTC7B, TUG1, TUT7,
TYW1B, UBA2, UBB, UBE2H, UBE2L3, UBE2N, UBR4, UBR5, UBTF, UQCRC1, USP15, USP24, USP32, USP33, VAPA, VCL, VIM, VPS13B, WDPCP, WDR27, WDR33, WRN, WTAP, WWC2, XPC,
XPOT, XPR1, XRRA1, XYLB, YEATS2, YES1, YWHAB, ZBTB38, ZC3H7A, ZCCHC7, ZEB2, ZFAND3, ZFYVE28, ZHX3, ZKSCAN1, ZMYM2, ZMYM5, ZNF106, ZNF292, ZNF445, ZNF638, ZNF782, ZNRF3
